KLF15 DEFICIENCY MOUSE GSE7137 CREEDSID GENE 676
Mus musculus, Enrichr library TF Perturbations Followed by Expression

Study: GSE7137
Set type: genes differentially expressed after knockdown, knockout, mutation or overexpression of the named gene
Resource: http://www.ncbi.nlm.nih.gov/geo/

Up-regulated or higher (130):
Acta1 Actb Actn3 Agl Aldoa Ap2m1 Apba3 Aplp2 Apobec2 Apod Arl6ip5 Atp1b2 Atp2a1 Atp5f1e Atp5mc1 Atp5mc3 Bsg Cap2 Capn3 Capza2 Casq1 Cd24a Cdkn1a Cebpd Chac1
Chchd10 Chchd2l2 Cited2 Ckm Clip1 Cmya5 Cnbp Cox5b COX8BP Coxfa4 Cpt1b Csde1 Cst3 Cystm1 Dcn Ddi2 Drap1 DUSP13 Eef1a2 Eno3 Fau Fbxo32 Fkbp5 Fth1 Gapdh
Got1 Gpt2 Gpx3 Hectd1 Hspb7 Irs1 Jph1 Jph2 Laptm4a Ldha Lgals1 Lrrc58 Malat1 Mb Mgst3 Mknk2 Myf6 Myh4 Myl1 Mylpf Myom2 Myoz1 Ndufa3 Neat1 Nedd4
Net1 Npc1 Nrap Park7 Pde4dip Pdha1 Pdlim3 Pdlim7 Pfkm Pfn1 Pgam2 Phkb Pigq Pkm Ppp1r3c Psmb2 Psmb7 Psmd8 Pvalb Tns1 Pygm Rab12 Rabac1 Rpl28 Rpl39
Rpl41 Rps2 Rtn2 Rtn4 Ryr1 Sar1b Scn4a Selenow Sesn1 Sqstm1 Synpo2 Tcap Tecr Tle5 Tmem38a Tnnc2 Tnni2 Tnnt3 Tpi1 Tpm1 Tpt1 Trim54 Ttn Txnip Uba52
Uqcr11 Usp13 Vdac1 Ybx3 Zfand5

Down-regulated or lower (414):
Eif3d Rpl38 Rps7 Got2 Eif4g3 Ndufb4 Myh2 Pnpla8 Oxct1 Psmc2 Nap1l4 Etfa Hrc Pink1 Rpl27a H19 Samm50 Plin5 Slc44a2 Cox7a2l Asnsd1 Hspb1 Acat1 Ucp3 Phb2
Ctbp1 Nfs1 Mpc2 Smtnl1 Msrb1 Tsc22d1 Ephx2 Cbfb Pdk4 Eef1g Eef1b2 Rpl9 Rpl3 Calr Mcrip2 Npm1 Paip2b Tmbim6 Mmut Tcp1 Ccn2 Uqcrc1 Selenot Adk Ndufs2
Prxl2b Tmsb4x Cryab Micos10 Ctsl Timm10 Rpl10a Gstm2 Rab5a Rere Myl3 Selenbp1 Psma2 Rpl23a Ubr5 Rack1 Des Hspe1 Ndufa2 Calm2 Gpam Acaa2 Emg1 Rpl8 Slc25a20
Pptc7 Coq8a Dap3 Mylk2 Rab6a Myh7 Ppm1b Bex1 Tnnc1 Aco2 Rpl14 Gstk1 Csrp3 Srp68 Ldhb Gmpr Ndufs3 Cdv3 P4hb Lmcd1 Acadsb Cs Dnajc21 Bckdhb Rrs1
Nfkbib Naca Sdhc Timm8b Atp5mk Slc25a3 Eif4h Sparcl1 Mdh2 Ubc Pigp Ndufc2 Nckap1 Fkbp9 Rbm38 Ogdh Cat Cox6a2 Mbnl1 Jtb Phpt1 Creg1 Dnajc8 Rpl21 Rpl6
Echs1 Vdac2 Aldh6a1 Dlat Hspa8 Ndufb6 Hadha Lpl Acad11 Ndufab1 Myl2 Scarb2 Gabarapl1 Pomp Rps9 Pebp1 Hibadh Hspd1 Tuba1b Adam9 Eef1a1 Cops3 Atp5pb Snrk Timm17a
Asb11 Fabp4 Cluh Mrfap1 Smpdl3a Cox7a2 Atp6v1g1 Ptp4a3 Ndufa1 Emc2 Adh5 Txlnb Arfgef1 Rps28 Bhlhe40 Rxrb Tnks2 Cisd1 Rbl2 Rheb Uso1 Ppia Cct2 Paics Sdhb
Myl12a Rpl35 Myoz2 Ubac1 Trip10 Snrnp27 Rps14 Psma5 Nr4a1 Rbfox1 Ccdc6 Tob2 Zfp36 Atp2a2 Psmd6 Cox5a Dbi Ldb3 Tpm2 Tex2 Rps27a Pfn2 Cyc1 Pim3 Klhl21
Cav1 Atp1b1 Psmc3 Clpx Ndufa11 Atp1a2 Idh3g Acadl Rpl7 Pcbp1 Gsk3a Ndufa9 Ivd Ndufs1 Slc25a42 Chchd2 Idh2 Saraf Ppp2ca Rps11 Decr1 Cct7 Uba1 Flnb Ndufa5
Actg1 Ndufb3 Rpl11 Hint3 Oaz1 Picalm Rps18 Acacb Ndufb11 Rpl12 Atp5pf Acadm Ppp2r1a Tmem109 Tmem140 Iscu Sgk1 Rpl27 Rpl23 Lamtor3 Tmod4 Pank1 Timm23 Rps6 Ndufv2
Gstp1 Lamp1 Cox6a1 Rgcc Psmd12 Mrpl22 Ankrd2 Vdac3 Atp6v0c Abcd3 Prdx3 Eif2b4 Oat Sucla2 Slc2a4 Phlda3 Hhatl Acadvl Acox1 Pdhb Ctdnep1 Ifitm3 Rps26 Eif1 Sh3bgr
Mdh1 Snx17 Stard7 Klf15 Fyco1 Serpine2 Larp4b Eif3i Eci1 Dnajb9 Rps3 Rpl35a Ak1 Mlxipl Hk2 Mpc1 Abcb4 Cpeb4 Uqcrh Dvl1 Alpk3 Klf10 Cdk2ap1 Rps12 Fmod
Sdha Camk2g Vcp Itgb1bp2 Ktn1 Wnk1 Mfn1 Ndufb10 Adhfe1 Dusp1 Gstm1 Xirp1 Kcna7 Hnrnpa3 Hint1 Tango2 Actn2 Fhl1 Ech1 Synj2bp Eif4a3 Uqcrfs1 Srp19 Fbp2 Rpl13a
Rpl13 Rpl36a Rpl36al Macrod1 Rpl4 Thbs4 Atp5f1a H2bc4 Adipoq Rpl36 Mat2b Dgat2 Arl3 Larp1 Tmem126a Dcaf11 Ppargc1a Ndufb9 Etfdh Nfkbia Selenop Hadh Hadhb Ndufa8 Mlycd Rpsa
Sgca Snx3 Pbxip1 Ywhae Pxmp2 Ndufv1 Fdx1 Tob1 Sumo1 Slc16a1 Rpa1 Rps13 Suclg1 Rpl10 Ndufb5 Smpx Rpl22l1 Lgalsl Hsd17b4 Fam162a Sparc Aamdc Twf2 Aldh2 Bccip
Plin4 Psma3 Samd4 Etfb Rps4x Prnp Slc25a25 Eif3c Gcsh Nnt Rbbp7 Eif3e Tnnt1 Phyh Polr2b Rwdd1 Hspa5 Pgm2 Fabp3 Aldh1a1 Eef2 Ndufs7 Acsl1 C1qbp Hsd17b10
Tcea3 Gadd45g Ddit4l Cog6 Eprs1 Uqcrc2 Gaa Rps10 Bckdha Eci2 Rhob Dbt Ndrg2
